Organism: Rattus norvegicus
Source: Enrichr library DrugMatrix
Set type: genes differentially expressed in rat or human cells and tissues after a compound
Resource: https://ntp.niehs.nih.gov/drugmatrix/

Up-regulated or higher (273):
A2m Abhd14b Acaa2 Acadm Acly Acp3 Acss2 Adi1 Ahcy Aif1 Akr1a1 Akr1d1 Akr7a3 Alad Aldh3a2 Aox1 Apoa1 Apoa2 Apoa5 Apoc1 Apoe Apoo Arg1 Arpin Asgr2
Tat Atf3 Atp1b1 Atp5mc1 Atp5mc3 Atp5pb Baat Babam2 Bet1 Bri3 Btg2 Bzw1 C18h18orf32 C5l1 Ccl22 Ccs Cd14 Cd63 Cdo1 Cebpa Cela1 Ces1c Ces1e Churc1 Cisd1
Cmc1 Cnpy3 Comt Cops9 Copz1 Cox14 Cpq Cpt1a Creld2 Cstb Cth Cyb5a Cyp2a2 Cyp2c22 Cyp2c6 Cyp51 Cyp7a1 Depp1 Dhrs1 Dhrs7 Dmac1 Dnajb9 Dnajc3 Dph3 Dpys
Echdc1 Eef1b2 Ei24 Eif2s1 Eif2s2 Eif3g Emc3 Ephx1 Fabp7 Fads1 Farsb Fasn Fcna Fdft1 Fem1b Fmo1 Fmo5 Folr1 Furin G6pc1 Gadd45gip1 Gc Gchfr Gjb1 Glyatl2
Grpel1 Gtf2h5 Gys2 Hacl1 Hadh Hao2 Hibadh Higd2a Hmgn3 Hnrnpk Hnrnpm Hprt1 Hsd3b7 Hspa8 Hspb8 Hspe1 Ibsp Icam1 Immt Inpp5f Isyna1 Itih4 Jade1 Jun Kdelr1
Kgd4 Pnp Lamp1 Lamtor1 Lamtor4 Lcn2 Ldha LOC366772 Lsr Manf Micos10 Mlycd Mrpl11 Mrpl15 Mrpl16 Mrpl18 Mrpl53 Mrpl9 Mrps16 Mrps18b Mrps33 Mrps35 Mrps7 Msmo1 Mtch2
Mtrf1l Mvd Mvk Naxd Ndufa5 Ndufaf8 Ndufb11 Ndufb5 Nfe2l2 Nipsnap1 Nme1 Nme2 Npc2 Nqo1 Nsdhl Orm1 P4hb Pacsin3 Pbld1 Pccb Pck1 Pdcd6ip Pfdn1 Pgam1 Pgrmc1
Phb2 Phpt1 Pigr Pklr Plbd2 Plg Pmvk Pold4 Polr2i Pon1 Ppa1 Ppie Ppp1ca Ppp1cb Prdx1 Psma6 Psmb10 Psmb3 Psmb7 Psmd3 Psmd9 Ptcd3 Puf60 Pum3 Rab11a
Ran Rarres2 Rbbp7 Rcl1 Rdh11 RGD1561181 RGD1564906 RGD1565157 Rnd2 Rnf7 Rpl23 Rpl32 Rpl39 Rps10 Rps11 Rps19 Rps8 Sc5d Sdf2l1 Sdhd Sds Sec11a Selenop Selenow Serp1
Serpina3n Sft2d1 Slc19a2 Slc22a1 Slc22a18 Slc22a7 Slc25a25 Slc37a4 Slc4a2 Snw1 Sod1 Sod2 Spcs3 Spp2 Ssna1 Ssr2 Stap2 Stmp1 Sub1 Sumo3 Tars1 Tceal9 Tfrc Timm13 Tmed9
Tmem256 Tmem50a Tnfrsf9 Tnfsf12 Tpt1 Tram1 Trap1 Tsc22d1 Tst Tubb4b Txn1 Ube2b Ubl4a Ubxn6 Ufsp2 Ugdh Upb1 Usp5 Vdac2 Vps29 Wdr83os Ywhah Zfyve21

Down-regulated or lower (327):
Aadat, Abcb11, Abcc6, Abhd2, Abi1, Abtb2, Acaa1b, Acadl, Acads, Acox1, Acox2, Acp2, Acsl1, Acsl4, Acy1, Adh1c, Adora3, Adtrp, Akr1c14, Alb, Aldh6a1, Amacr, Apcs, As3mt, Asgr1,
Asic3, Aspg, Atp5f1a, Atp5f1c, Atp5po, Avpr1a, Azgp1, Bckdhb, Bkgd, C17h6orf62-ps1, C1qb, C2, C3, C4bpa, C9, Ca3, Canx, Carhsp1, Cavin3, Cbs, Ccl6, Cd302, Cd36, Cd74, Cdc50a,
Cdk1, Ceacam9, CES5, Cideb, Cldn3, Clec4f, Cmbl, Cmtr1, Coa5, Cox7b, Cp, Cpb2, Ctsc, Ctsf, Cxcl9, Cycs, Cyp17a1, Cyp1a2, Cyp2c11, Cyp2e1, Cyp2f4, Cyp3a18, Cyp3a23-3a1, Cyp4f6, Dab2ip,
Dars1, Ddc, Decr1, Dgat2, Uox, Dnmt1, Dpyd, Dstn, Dusp2, Dynlt3, Ece1, Echdc2, Echs1, Eci3, Eef2, Ehhadh, Eif5b-ps1, Enpep, Enpp3, Ephx2, Erlin1, Erp29, Esd, Etfb, Ethe1,
F10, Fabp1, Fads2, Fah, Fahd2a, Fam120a, Fbp1, Fbxo7, Fbxw5, Fetub, Fgb, Fmo3, Fth1, Gamt, Gbe1, Gckr, Gclc, Gdi2, Ghdc, Gjd2, Gk, Glod5, Gls2, Glul, Gnmt,
Gnpnat1, Gpha2, Grhpr, Gsta2, Gstm1, Gstt3, Hacd2, Hadhb, Hal, Hikeshi, Hmga2, Hmgcs1, Hmgn1, Hp, Hrg, Hsd17b10, Hsd17b2, Hsd17b6, Hspa5, Iah1, Id3, Inhbe, Inpp5b, Katnbl1, Kcna2,
Kynu, Lage3, Lamp2, Lamtor2, Lcat, Ldhal1, Ldhd, Lhpp, Lipc, LOC100125365, LOC120101643, LOC685548, Lrp1, Ltap1, Mal2, Maob, Map2k5, Marchf6, Mat1a, Mgat4b, Mgmt, Mgst1, Mmp2, Mpc1, Mrps5,
Mtarc1, Mtarc2, Myh9, Napa, Ndufa3, Ndufb10, Ndufb8, Ndufv2, Nfib, Nit1, Nit2, Notch2, Nr0b2, Os9, Osgin1, Otc, Pacc1, Pah, Papss2, Pdia3, Pdia4, Pecr, Peli1, Pemt, Perp,
Pgap6, Plaat3, Plcg1, Plk2, Plpp3, Plrg1, Pon2, Popdc2, Prdx4, Prelid1, Prkd3, Prodh2, Prph, Psma4, Psmc2, Psmd2, Psme1, Psme4, Pts, Pttg1ip, Pxmp2, Pxmp4, Pyroxd2, Rab29, Rbm39,
Rbm8a, Rbp1, Reln, Retsat, Rida, Rita1, Rnase4, Rnaset2, Rnf10, Rnf130, Rpl10, Rpl29, Rpl6, Rps20, Rps3a, Rps6, Rpsa, Rrp7a, RT1-Da, RT1-DMb, Sar1b, Sars1, Scarb1, Sccpdh, Sdc2,
Sdf4, Secisbp2l, Selenof, Sephs2, Septin9, Serf2, Serpina3c, Serpina3m, Serpind1, Serping1, Serpini2, Sert1, Shfl, Shmt2, Slc10a1, Slc25a30, Slc27a2, Slc40a1, Slc7a9, Slco1a1, Slco2b1, Slpi, Smad5, Smap2, Smpd1,
Sparc, Spc24, Sptbn1, Sqor, Srd5a1, Srrm2, Ssx2ip, Stac3, Stard10, Stmn1, Sult1a1, SULT1C1, Sult1e1, Sult2a1, Dst, Swi5, Sypl1, Tent2, Timm10, Tle5, Tln2, Tm4sf4, Tm9sf2, Tmbim6, Tmem150a,
Tmem176a, Tmem205, Tollip, Trim5, Tsen34, Tsku, Tspan31, Ttn, Ubl3, Ugt2b15, Uqcrc2, Uqcrh, Urod, Use1, Vamp4, Vdac3, Vegfa, Vkorc1, Vps51, Vtn, Wbp1l, Wfdc2, Xpo7, Xylb, Ybx3,
Zfand6, Zfp260

Set: Bisphenol A-610 mg/kg in Corn Oil-Rat-Liver-1d
